Organism: Homo sapiens
Source: Harmonizome dataset LINCS L1000 CMAP Chemical Perturbation Consensus Signatures
Set type: small molecule perturbation
Association: gene-small molecule associations by differential expression of gene following small molecule perturbation
Measurement: gene expression by L1000 assay

Increased expression (231):
ZBTB14 RPA2 DONSON NDUFS3 LSM3 PSMC1 OXSM PUS3 SS18L2 DCLRE1B SNRNP25 TRNAU1AP CENPA ATP5PF USP39 MTO1 FOLR2 GEMIN2 EAPP EMC3 TAF12 LSM1 ZFP36L2 GCHFR VAPB
USP16 TGDS ABT1 ARL3 MKI67 TPX2 CHEK1 KIF18A GLMN ORC1 CDKN2C UNC119B NDC1 HDAC3 FUBP1 STMN1 SCNM1 TMEM70 SPC25 SLC35A1 PSMC4 ASNSD1 FIRRM UFD1 SETMAR
EZH2 SEC13 PIK3R3 ATG5 ABITRAM KATNA1 COQ3 SNX2 SNX11 GABPA TIAL1 RPL15 VTI1B DBF4 ASCC1 POLR2F SUMO1 ZNF16 MRPL49 GID8 BIRC5 TMEM242 USP15 NCAPH GLO1
DNAJC8 LANCL2 BNIP1 MRPL35 SLC18A2 PIGH HOXD10 ITGB3BP EXO1 PEX11B ABHD5 THAP1 NUDT1 RER1 SDHC NDST4 RWDD1 FBXO9 RPL35A PPIH NEDD8 SF3B5 ZBTB39 PSMD8 MNX1
RNF14 TYW1 MYBPC3 ASH2L CS ORC3 SMG8 VCPIP1 ABRAXAS2 RNF114 UQCRFS1 TOMM22 KANSL2 CATSPERB POP4 DIRAS3 IGFLR1 PPIG POLB RCHY1 CYP20A1 MGST3 ARHGAP19 KLHL7 NDUFB11
ZFYVE21 PSMC2 PAFAH1B2 SDF2 PALS1 CDKAL1 ANKHD1 DCXR LSM2 PSMB3 MAD2L1BP VAMP5 ZNHIT3 ZBTB5 MPC2 RAD51C TMPO ITGAE CRYGB MAX PSMD6 ADRB3 GSTA4 AURKA BAG4
SELENOT HLA-DMB SOD1 RIT1 RFXAP E2F8 CFAP20 FNTB CHRNA5 IFT52 DEF8 NRAS NDUFB2 MKRN2 SIVA1 PRKAG1 NDUFB8 FBXO5 DEPDC1 CYP4F12 RPS14P3 SLC18A3 NEIL3 HSPA14 ZMYM6
GSTM3 CDC6 COA1 ALKBH1 MRPL40 LARP7 CGGBP1 POLR2D MARCHF5 CDC23 BORA CDC25A TBC1D2B RNF7 GALNT12 EIF3K VPS26C ASTE1 MFAP3 TMEM168 ADI1 RWDD2A NFYA PHEX ZNHIT1
PLD1 SPAG5 BBS4 ZC3H14 KIF20A YY1 INTS12 PFDN1 WDR76 AQP1 SMC2 MRPL22 NDUFA2 TM2D1 TENT5A ESPL1 DRG1 MOCS2 ING2 MTMR4 ZNF273 DCTN3 GTF2B COXFA4 GLE1
MRPL39 NDUFC1 PLK1 NUSAP1 PSMD3 HLA-DOA

Decreased expression (143):
- DUSP5 (dual specificity phosphatase 5)
- PHLDA1 (pleckstrin homology like domain family A member 1)
- FOSL1 (FOS like 1, AP-1 transcription factor subunit)
- TGFB1I1 (transforming growth factor beta 1 induced transcript 1)
- SPRY4 (sprouty RTK signaling antagonist 4)
- PLK2 (polo like kinase 2)
- DUSP6 (dual specificity phosphatase 6)
- ALDH1A3 (aldehyde dehydrogenase 1 family member A3)
- PDGFA (platelet derived growth factor subunit A)
- CDH4 (cadherin 4)
- VAMP2 (vesicle associated membrane protein 2)
- TRIO (trio Rho guanine nucleotide exchange factor)
- THSD4 (thrombospondin type 1 domain containing 4)
- COL6A2 (collagen type VI alpha 2 chain)
- LOXL2 (lysyl oxidase like 2)
- TLE1 (TLE family member 1, transcriptional corepressor)
- CARD10 (caspase recruitment domain family member 10)
- IGF1R (insulin like growth factor 1 receptor)
- PLAT (plasminogen activator, tissue type)
- DOCK5 (dedicator of cytokinesis 5)
- AKT3 (AKT serine/threonine kinase 3)
- IL1A (interleukin 1 alpha)
- AXL (AXL receptor tyrosine kinase)
- PHC2 (polyhomeotic homolog 2)
- CAPRIN2 (caprin family member 2)
- OSBPL10 (oxysterol binding protein like 10)
- PLXNA1 (plexin A1)
- CAVIN3 (caveolae associated protein 3)
- ATP11B (ATPase phospholipid transporting 11B (putative))
- NFATC1 (nuclear factor of activated T cells 1)
- ELMO3 (engulfment and cell motility 3)
- NAMPT (nicotinamide phosphoribosyltransferase)
- SPRED2 (sprouty related EVH1 domain containing 2)
- S100A6 (S100 calcium binding protein A6)
- TRIB2 (tribbles pseudokinase 2)
- SFN (stratifin)
- PXN (paxillin)
- FOSL2 (FOS like 2, AP-1 transcription factor subunit)
- VPS37B (VPS37B subunit of ESCRT-I)
- RAI14 (retinoic acid induced 14)
- TRIB1 (tribbles pseudokinase 1)
- KLF7 (KLF transcription factor 7)
- TNFAIP2 (TNF alpha induced protein 2)
- PHLDA2 (pleckstrin homology like domain family A member 2)
- CSN2 (casein beta)
- ARAP3 (ArfGAP with RhoGAP domain, ankyrin repeat and PH domain 3)
- GSDME (gasdermin E)
- TMEM204 (transmembrane protein 204)
- CDH18 (cadherin 18)
- ARF6 (ARF GTPase 6)
- PGGHG (protein-glucosylgalactosylhydroxylysine glucosidase)
- GABRG2 (gamma-aminobutyric acid type A receptor subunit gamma2)
- CD93 (CD93 molecule)
- ITPR3 (inositol 1,4,5-trisphosphate receptor type 3)
- LAD1 (ladinin 1)
- PTPRG (protein tyrosine phosphatase receptor type G)
- SDC1 (syndecan 1)
- CDC42BPA (CDC42 binding protein kinase alpha)
- ANKRD11 (ankyrin repeat domain 11)
- SLC20A1 (solute carrier family 20 member 1)
- LTBR (lymphotoxin beta receptor)
- IGFBP6 (insulin like growth factor binding protein 6)
- IER5 (immediate early response 5)
- ADGRE2 (adhesion G protein-coupled receptor E2)
- NEUROD2 (neuronal differentiation 2)
- PPP4R1 (protein phosphatase 4 regulatory subunit 1)
- GJB3 (gap junction protein beta 3)
- TMCC1 (transmembrane and coiled-coil domain family 1)
- RAP2B (RAP2B, member of RAS oncogene family)
- TRIB3 (tribbles pseudokinase 3)
- FSTL1 (follistatin like 1)
- CRIM1 (cysteine rich transmembrane BMP regulator 1)
- KDM6B (lysine demethylase 6B)
- WDR45 (WD repeat domain 45)
- COL6A1 (collagen type VI alpha 1 chain)
- UPP1 (uridine phosphorylase 1)
- COL6A3 (collagen type VI alpha 3 chain)
- ZBTB24 (zinc finger and BTB domain containing 24)
- SPRY1 (sprouty RTK signaling antagonist 1)
- TSPAN14 (tetraspanin 14)
- ADGRA2 (adhesion G protein-coupled receptor A2)
- RTN4 (reticulon 4)
- POMGNT1 (protein O-linked mannose N-acetylglucosaminyltransferase 1 (beta 1,2-))
- HK1 (hexokinase 1)
- KRT14 (keratin 14)
- ETV4 (ETS variant transcription factor 4)
- HECW1 (HECT, C2 and WW domain containing E3 ubiquitin protein ligase 1)
- CHST1 (carbohydrate sulfotransferase 1)
- FN1 (fibronectin 1)
- SPINT1 (serine peptidase inhibitor, Kunitz type 1)
- AGRN (agrin)
- IL1B (interleukin 1 beta)
- RPH3A (rabphilin 3A)
- SH3BP4 (SH3 domain binding protein 4)
- CDC42EP1 (CDC42 effector protein 1)
- PLOD3 (procollagen-lysine,2-oxoglutarate 5-dioxygenase 3)
- LIPC (lipase C, hepatic type)
- INAVA (innate immunity activator)
- RTN2 (reticulon 2)
- RGS12 (regulator of G protein signaling 12)
- DVL1 (dishevelled segment polarity protein 1)
- CTBP1 (C-terminal binding protein 1)
- EPHA2 (EPH receptor A2)
- KLF2 (KLF transcription factor 2)
- RIPOR1 (RHO family interacting cell polarization regulator 1)
- ITGA3 (integrin subunit alpha 3)
- MEAK7 (MTOR associated protein MEAK7)
- PPL (periplakin)
- REXO2 (RNA exonuclease 2)
- CSNK1G2 (casein kinase 1 gamma 2)
- EXT1 (exostosin glycosyltransferase 1)
- SOS2 (SOS Ras/Rho guanine nucleotide exchange factor 2)
- DKK1 (dickkopf Wnt signaling pathway inhibitor 1)
- ADGRG1 (adhesion G protein-coupled receptor G1)
- RAP1GAP2 (RAP1 GTPase activating protein 2)
- HGS (hepatocyte growth factor-regulated tyrosine kinase substrate)
- MAFF (MAF bZIP transcription factor F)
- PXDN (peroxidasin)
- FRAS1 (Fraser extracellular matrix complex subunit 1)
- EFHD2 (EF-hand domain family member D2)
- ABHD2 (abhydrolase domain containing 2, acylglycerol lipase)
- NARS1 (asparaginyl-tRNA synthetase 1)
- ADAM8 (ADAM metallopeptidase domain 8)
- NCBP3 (nuclear cap binding subunit 3)
- CHRM3 (cholinergic receptor muscarinic 3)
- SMYD2 (SET and MYND domain containing 2)
- IL20RA (interleukin 20 receptor subunit alpha)
- CHST15 (carbohydrate sulfotransferase 15)
- CAPN15 (calpain 15)
- KLF13 (KLF transcription factor 13)
- FLT1 (fms related receptor tyrosine kinase 1)
- ADGRF5 (adhesion G protein-coupled receptor F5)
- MARCKS (myristoylated alanine rich protein kinase C substrate)
- KCND3 (potassium voltage-gated channel subfamily D member 3)
- CYSLTR1 (cysteinyl leukotriene receptor 1)
- APBA3 (amyloid beta precursor protein binding family A member 3)
- NDE1 (nudE neurodevelopment protein 1)
- BTBD2 (BTB domain containing 2)
- CDH1 (cadherin 1)
- IGF2BP2 (insulin like growth factor 2 mRNA binding protein 2)
- DPH2 (diphthamide biosynthesis 2)
- MACF1 (microtubule actin crosslinking factor 1)
- WBP2 (WW domain binding protein 2)

Gene list: BRD-K21051792
